# Stat1 KO mouse GSE48970 sample 1519

Organism: Mus musculus
Source: Enrichr library Gene Perturbations from GEO
Set type: genes differentially expressed after knockdown, knockout, mutation or overexpression of the named gene
Resource: http://www.ncbi.nlm.nih.gov/geo/

Up-regulated or higher (221):
Msmo1, Carmil1, Gsta3, Tshz1, Gda, Pde2a, Wwc2, Gm5150, Sc5d, Ttc12, Eepd1, Prelid2, Gpr84, Impdh1, Olr1, Col18a1, Atp2b4, Sema3c, Procr, Myo10, Acss2, Ralgds, Pals1, Ppbp, Mapk11,
H2-M2, Klf7, Slc7a11, Arrdc4, Gja1, Tma16, Tarm1, Lpar1, Socs3, Tifab, Dhcr24, Akr1b8, Mmp9, Olfm1, Itga8, Nfkbie, Cav1, Fn1, Scd1, Itgax, Ldlr, Uck2, Pls3, Lyzl4, Zfyve9,
S100a8, Slc4a7, Fdps, IL1F9, Hao1, Hmgcr, Pf4, Gpat3, Arg1, Clec4n, Rhoj, Mt2, Dusp9, Ckap4, Mefv, Fos, Ptprn, Cyp51, Prdx6, Pdia6, Emp2, Polr3g, Sdc1, Serpinb2, Lss,
Ccr1, Lrmda, Cytip, Serpinb12, Atrnl1, Glis3, Ier3, Fasn, Sema4b, Fgr, Kcnj10, Cfh, Spic, Treml4, Dner, Nptx1, Ccr3, Clec4e, Derl3, Nt5e, Slc39a14, Cd24a, Ptgir, Tiam1, ADSS,
Gpc1, Pdgfa, Sod2, Serpinb9b, Pdia4, Acy1, Jdp2, Gsr, Gab1, Srp9, Avpi1, Ptgs1, Marco, Baiap2, Hoxa1, Adora2b, Pdia5, Il13ra1, Pdpn, Flnb, Hmgcs1, Serinc2, Hyou1, Sqle, Notch1,
Cdc42ep2, Herpud1, Stard4, Septin11, Rassf8, Sema6d, Mpp7, Hgsnat, Timcc, Gpr15lg, Hsd17b7, Rnf183, Gbe1, Zfp932, Vegfc, Scd2, Mvd, Nop58, Flrt3, Cd207, Slc15a2, Mmp14, Birc3, Lmna, Bnip3,
Papss1, Layn, Ncs1, Sema4a, Cd109, Pcdh7, Ahrr, Emb, Lrp8, Fam162a, F13a1, Acp3, Panx1, Acsbg1, Creld2, Insig1, Mmp8, Fdft1, Met, Dnajc3, Serpinb8, Cck, Nqo1, Slc2a1, Mela,
Ak4, Rnd1, Adgre4, Slpi, Nsdhl, Msantd3, Egln3, Cxcl3, Ero1a, Elovl6, Sertad4b, Pals2, Saa3, Adgrl2, Lcn2, Agpat4, Plpp3, Fads2, Tnfaip2, Sel1l3, Slc22a4, Acsl3, Tmem267, Trem3, Slc36a2,
Idi1, Spint1, Mt1, Ptges, Clec4a2, Vcan, Gbgt1, Bcor, Plaur, Myo1b, C130050O18Rik, Mgst2, Plekhh2, Mamld1, Gpr141, Ahr, Dmxl2, Ptprs, H1f0, Glul, Lyz1

Down-regulated or lower (379):
2610034B04Rik, 9330175E14Rik, 9930111J21Rik2, A530040E14Rik, Abcg1, Abcg3, Adar, Agmo, AI607873, Mak, Arap2, Arhgap24, Arhgef12, Arhgef3, Arsb, As3mt, Asah2, Asb13, Atf3, Atp10a, Atp2a3, AW112010, Axl, B3galnt1, B930036N10Rik,
Batf2, BC094916, BC147527, Bcl2a1a, Bcl2a1c, Bcl2a1d, Bmpr1a, Bst2, Btg2, C1rb, C3, Ca13, Card11, Casp4, Catspere2, Cblb, Ccl12, Ccl3, Ccl4, Ccl5, Ccl7, Ccl8, Ccnd2, Ccnyl1, Ccr5,
Ccrl2, Cd200r4, Cd28, Cd300e, Cd300ld5, Cd300lf, Cd34, Cd40, Cd55, Cd59a, Cd59b, Cd5l, Cd69, Cd83, Cdkn1a, Cgas, Ch25h, Clec2d, Clec2i, Cmah, Cmpk2, Cmtr1, Cnrip1, Coro2a, Coxfa4l3,
Cp, Cpeb1, Cpq, Crim1, Csf1, Csf3r, Csprs, Ctnnd2, Ctse, Cxcl10, Cxcl9, Cyp27a1, Cyp2r1, Cysltr2, Daxx, Dcbld2, Dck, Ddx24, Ddx60, Dhx58, Dtx3l, Eif2ak2, Eng, Enpp1, Enpp4,
Ephx1, Epsti1, Ermardl2, Etnk1, Eya1, Fabp3, Fat3, Fbxw17, Fcgr1, Fcgr4, Fgl2, Fndc3a, Frmd4a, G530011O06Rik, Gas6, Gask1b, Gbp11, Gbp2, Gbp3, Gbp4, Gbp5, Gbp7, Gbp8, Gbp9, Gca,
Gdap10, Gdf15, Gdf3, Gem, Gm12185, Gm12250, Gm14461, Gm4841, Gm5431, Gm6548, Gm7609, Gng11, Gpx3, Gvin-ps3, Gvin1, Gvin2, Gvin4, H2-K1, H2-K2, H2-L, H2-M3, H2-Q5, H2-Q6, H2-Q7, H2-Q8,
H2-T10, H2-T22, H2-T23, H2-T24, H2-T25, Hdac9, Helz2, Herc6, Hexb, Hpgd, Hpse, Ifi203, Ifi205, Ifi209, Ifi211, Ifi213, Ifi27, Ifi27l2a, Ifi35, Ifi44, Ifi47, Ifih1, Ifit1, Ifit1bl2, Ifit2,
Ifit3, Ifit3b, Igkv4-70, Iigp1b, Iigp1c, Il15, Irf1, Irf7, Irf9, Irgm1, Irgm2, Isg15, Isg20, Jup, Kitl, Klk1b11, Lgals3bp, Lgals9, Lifr, Lrp12, Lsp1, Ly6a, Ly6e, Ly6i, Lyl1,
Map4k1, Mcoln3, Mertk, Hgf, Mitd1, Mlkl, Morn4, Mov10, Ms4a4c, Ms4a6b, Mthfr, Mx1, Mx2, Nmi, Naglu, Nanos1, Nbea, Ndrg2, Nectin4, Neo1, Nes, Nfxl1, Nlrc5, Nox1, Cnp,
Nrp1, Nt5c3, Oas1a, Oas1b, Oas1c, Oas2, Oas3, Oasl1, Oasl2, Ogfr, Or5v1, Or5v1b, P2ry14, Padi4, Parp11, Parp12, Parp14, Parvg, Pcp4l1, Pcyt1b, Pde7b, Pdgfc, Phf11a, Phf11c, Phf11d,
Phlda3, Phxr4, Phyh, Plaat3, Plbd1, Plec, Plk2, Plscr1, Plscr4, Pltp, Plxnc1, Pml, Pnp, Pnpla7, Pole, Prr5l, Psmb10, Psmb8, Psmb9, Psme1, Psme2b, Qpct, Rab19, Rasgrp3, Reps2,
Rgs1, Rgs18, Rgs2, Rhod, Rhoh, Rigi, Rnase6, Rnf114, Rnf144b, Rnf157, Rnf213, Rnf31, Rsad2, Rtp4, Rubcnl, Samd9l, Samhd1, Scarf1, Scimp, Sdc2, Sdc3, Setdb2, Sgce, Sh2d1b1, Siglec1,
Slamf7, Slamf9, Slc15a3, Slc28a2, Slc40a1, Slc43a3, Slc9a7, Slc9b2, Slfn1, Slfn10, Slfn2, Slfn3, Slfn4, Slfn8, Sncaip, Sorbs3, Sorl1, Sp100, Sp110, Sp140, Sp140l1, Sp140l2, Spn, Spry3, Stat1,
Stat2, Stat4, Stmn1, Tagap, Tal2, Tap1, Tap2, Tapbp, Tasl2, Tceal1, Tcf19, Tcn2, Tdrd7, Tent4a, Tent5a, Tent5c, Tgfb3, Tgm2, Tgtp1, Themis2, Tlr3, Tlr9, Tmcc3, Tmem171, Tmem221,
Tmem229b, Tmem67, Tmem86a, Tnfsf10, Tnfsf8, Tor1aip2, Tor3a, Tpst1, Trafd1, Treml2, Trex1, Trim12a, Trim12c, Trim14, Trim21, Trim25, Trim30a, Trim30b, Trim30d, Trim34a, Trp53inp1, Uba7, Ube2l6, Usp18, Xaf1,
Zbp1, Zmat1, Znfx1, Zup1

Study: GSE48970
